Organism: Homo sapiens
Source: CM4AI KOLF21J CRISPRi Gene Perturbation Atlas, Harmonizome

Up-regulated genes (207):
GYS2, TCF21, LAMB1, ASPA, UCP1, EIF3D, GPR85, KCNC2, SPOCK2, CD226, CIBAR2, MAGEA10, PNPLA1, PIWIL1, ADAMTS20, PAX2, BRSK1, SOST, OTC, LIAT1, C16orf89, ZMIZ2, LAMB4, ZNF132, ADRB1,
ADAMTS15, PTGES2, NKPD1, WFDC6, DUSP18, ADH1A, HGF, LAMP3, GRAP, SPATA31G1, LCT, KCNIP4, CFHR3, ARMH4, GRK2, USP26, SNAPC1, DCP1A, THSD8, MROH5, LRRC61, ITGB7, PAX5, VTCN1, SLC27A1,
PLEKHA7, C5AR1, PADI4, CDKN2B, TLE6, TAS2R46, TTC16, KCNV1, TAL2, PIAS1, TLR6, TP53I13, HAO2, DDX21, TF, SLC6A2, S100B, KCNA7, CST1, DMRTC1B, TSPYL6, PNMA6F, CYP4A11, SULT1C3, MAP3K19,
APBA1, PASD1, ADGRG7, STRA8, CYP2C9, MS4A15, DTHD1, ANKRD23, ZAR1L, LRRN4CL, IL17RC, GRIN1, ERICH3, HTR2A, DAPP1, NPIPB8, MROH2A, ERICH6B, TIGIT, SPACA3, MAPRE3, PVRIG, GNRH2, TMPRSS12, ID2,
RXFP2, ALB, GPR37L1, FOXG1, RGSL1, SLCO2B1, FYB1, ZRSR2, FGF20, SAA1, TCP11X2, SEC14L1, MYH13, CCDC17, ANXA13, RUFY4, UBXN10, PCDHAC1, ASTL, ZNF273, SLC38A6, PRSS55, DMRTB1, CPSF3, KCNN4,
RASGRF1, SBSN, NOTUM, EVPLL, OC90, VCX, SMIM17, PTP4A1, C10orf53, TWF2, UGT2B7, SARDH, SEC14L3, OR13G1, PCDHGA9, MAGEA9B, UGP2, CXCL2, CDH9, GPR62, GSDMA, ZNF793, DRGX, ANXA2R, NAA11,
DNM2, TMEM139, GGN, ATOH1, LAPTM5, TBX3, NXF2B, IL27, MSLN, RRP36, PSD2, F2, NNMT, GLYATL3, PROX2, ITGAX, SIRPB1, CCDC187, COPZ2, MBOAT4, XKR3, ZCCHC10, BDKRB1, CCR6, GSAP,
PCDHGA3, VGLL2, TMPRSS4, SDHAF4, FOXL1, ZNF107, SLC26A9, IGFL2, ASCL2, CCNI2, SLC25A41, HNF1A, ARHGAP15, EMX2, CAPS, NOBOX, FCER2, CIMIP3, OR10AG1, ENPP6, MS4A7, NUGGC, MYH6, ADAMTSL3, STAMBP,
TOR1AIP2, NTN5, LHX5, TMEM134, SGPP2, ADAD2, SLC25A21

Silenced gene: MICALL1
